# Hypothalamic Midbrain Project Accumbens GSE55800 1

Organism: Mus musculus
Source: Enrichr library RNAseq Automatic GEO Signatures Mouse
Set type: genes differentially expressed between conditions of a GEO RNA-seq study

Up-regulated or higher (250):
Lpar1, Dnaaf9, Zcchc24, Ptgds, Otud7b, Ca2, Hbb-bs, Ccnt2, Plaat3, Hook3, Srsf2, Purb, Pdlim2, Tmem229a, Syne1, Prdx6, Macf1, Slc22a8, Appl2, Cmtm5, Tulp4, Spire1, Dbndd2, Golgb1, Dusp11,
Scd1, Fgfr3, Zfp266, Gm21092, Pclo, Reep3, Id2, Mt2, Sft2d2, Tnfaip8, Slc1a2, mt-Nd5, Clk1, Snap23, Zbtb20, Apod, Gpm6b, Zfp91, Nktr, Lrrc17, Ado, Opalin, Efhd1, Onecut2, Mat2a,
Sptan1, Ptpn4, Mmd2, Gm29216, Hba-a2, Ednrb, Cryab, Ppp2r3a, Strbp, Gja1, Gng12, Shank1, Gm42785, Eef1akmt3, Cldn10, Il33, Myo6, GM20678, Sfxn5, Ftl1, Tmbim1, Ppp1r16b, Nfib, Kdm5a, Aspa,
Fyco1, mt-Nd4l, Mog, Plekhb1, Tmem278, Gm42927, Tom1l1, Rora, Fam107a, Nopchap1, Hba-a1, S100a16, Tgfa, Arrdc3, Ints6l, Paxbp1, mt-Co2, Dbi, Gjc3, Tmem181b-ps, Pitpnc1, Ttyh2, Slc25a37, mt-Co1, Kmt2c,
Braf, AC152063.15, Tmem98, Ttc14, Tmcc3, Aldoc, Fnbp1, Mt1, Fryl, Septin2, Sparc, Nfia, Cd38, Fabp7, Arsg, Trim59, Epb41l3, Sf3b1, Pcf11, Zcchc7, Wsb1, Hbb-bt, Tnks2, Abhd4, Cttnbp2,
Emp2, Psat1, Zfp280c, mt-Nd3, Marf1, mt-Nd1, Ermn, Selenop, Prrg1, Fat3, Bcas1, Anln, Tspan2, Mobp, mt-Nd6, Slc12a2, Rffl, Ptprz1, Epb41l2, Gjb6, Cflar, Herc2, Fgfr2, Tnpo1, Nras,
Desi1, Sox9, Vamp3, Litaf, Scd2, Zan, Srek1, S100a1, Cers2, Rasgrp3, Myrf, Ccdc62, Frmd4b, mt-Co3, 2310022B05Rik, Tia1, Plp1, Siglech, Mal, mt-Atp6, Myl9, Gng5, Adcy1, Glul, Gng11,
Nrsn1, Nbeal1, Tlcd1, Kmt2d, Fa2h, Tshz2, Zfp644, Dio2, Gm42669, Gna13, Evi2a, Washc4, Olfml1, Clmn, Bgn, mt-Nd4, Kcnj10, Csrp1, Ppp1r3c, Sptbn1, Lims2, Pex5l, Cd82, Pmp22, Prr5l,
Rassf2, Gm17132, Ndrg2, S1pr1, Mmachc, Slc24a2, Mtrnr2l7, S100a13, Foxn3, Slc6a20a, Smg1, Cavin1, Cntrl, Cd9, Map2, P2ry12, Acap2, Slc13a4, S100b, Smco3, Xrn1, Pnisr, Ogt, mt-Cytb, Etv1,
Qki, Zeb2, Atp1a2, Pola2, mt-Nd2, Igf2, Nde1, Fxyd1, Ctnnal1, Rab31, Ttc39b, Phip, Atp6v0e, Gstm1, Snhg11, Slc1a3, Ubn2, 6820431F20Rik, Xiap, Nupr1, Aqp4, Ccp110, Erdr1x, Rapgef4, Sdc4

Down-regulated or lower (250):
Tagln3, Gabarapl1, Atp6ap1, Psip1, Hsp90b1, Saraf, Gripap1, Srp14, Mrpl11, Cdh13, Snca, Eef1e1, Calb2, Tmem130, Dctn3, Mn1, Tceal3, Ica1, 6430548M08Rik, Minar2, Tceal5, Ap2a2, Dlk1, Syt4, Psmb4,
Th, Ywhae, Tceal9, Fgf13, Rnf187, Pmvk, Nipsnap1, Cbln4, Pnck, Ndn, Pbdc1, Tmem91, Pfdn1, Gfra1, Ndufb7, Tbca, Cygb, Atp6v1f, Atp6v0c, Elob, Trim3, Ndufb10, Nhp2, Rab3b, Syt1,
Cfap144, Ndufb11, Nptxr, Fdft1, Cope, Sap18b, Vapa, Sh3bp1, Zcchc12, Ywhah, Jpt1, Fkbp4, Coa3, Uchl1, Gmpr, Trappc4, Swi5, Hpcal4, Prkaca, Grpel1, Rtl8c, Basp1, Tm2d3, Rnf25, Pbx3,
Atp5if1, Brd9, Park7, Ddc, Tspan6, Cpne7, Atp6v1g2, Atp6v1g1, Lamtor2, Gabarapl2, Nagk, Impact, Bcas2, Ret, Morf4l2, Dynll1, Nsf, Dlat, Mims2, Znhit1, 2210016L21Rik, Nme1, Atp5pb, Rgs2, Pfdn4,
Timcc, Gnas, Resp18, Tmem255a, Nsg2, Nme2, Tmsb10, Uqcrfs1, Ndufa12, Slc10a4, Mea1, Atp6v1e1, Arl2, Rsph9, Phax, Rpn1, Ndufa7, Smyd2, Tecr, Serinc1, Prkrip1, Dctn2, En1, Gpi1, Stub1,
Tomm6, Nop10, Ik, Rtl8a, Gorasp2, Ncald, Hcfc1r1, Tonsl, Coq7, Atp5mc3, Cct7, Ndufb6, Bcap29, Mrpl20, Pgk1, Vma12, Rtf2, Dnajc12, Dpy30, BC048546, Ndufv2, Pfn1, Nrsn2, Vsnl1, Nr4a2,
Uqcc2, Chchd4, Arl6ip5, Dnaja1, Snu13, Syt17, Tceal6, Ntsr1, Ntf3, Mgst3, Ergic3, Pcbd1, Hars1, Fhl1, Stip1, Cfap90, Hspe1, Slc18a2, Rtn1, Hprt1, Ssb, Tusc3, Scn3b, Ndufb4, Chchd1,
Txnl1, Snx2, Lars2, Hsbp1, Psmd4, Eef1a2, Stmn2, GM20390, Pld3, Chrna6, Atp6v0b, Ciapin1, Ndufaf5, Map7d2, Pkm, Scg2, Psma7, Mien1, Polr2e, Ndufa13, Tubb4b, Pmch, Foxa1, Gap43, Hsp90aa1,
Sncg, Slc6a3, Atp5mc1, Rtraf, Anxa1, Srp19, Arl3, Pcbp3, Lrpap1, Fkbp3, Sdhb, Ccndbp1, Idh3b, Sod1, Rap1gds1, Lhfpl5, Nfu1, Mtch1, Psmd13, Ndufc2, Tspan13, Stx1a, Elavl4, Rpf2, Pef1,
Tspan7, Ccdc28a, Mrpl41, Ankrd34b, Hpcal1, Zwint, Pafah1b3, Sqstm1, Ssu72, Ndufv3, Stmn1, Tcf25, Ndufc1, Ppia, Lsm7, Spag7, Eno2, Tmem9, Cacybp, Snap25, Gch1, Atp1a3, Atp6v1c1, Ndufb4c, Rpp21

Study: GSE55800
